BRD-K93060291_TL_HRAS24 BRD-K93060291_HT29_6.0_h_10.0_um
Homo sapiens, Harmonizome dataset LINCS L1000 CMAP Signatures of Differentially Expressed Genes for Small Molecules

Set type: small molecule perturbation
Association: gene-small molecule associations by differential expression of gene following small molecule perturbation
Measurement: gene expression by L1000 assay

Increased expression (31):
MSMO1 FOXO4 DNAJC12 LDLR CHI3L2 HMGCS1 ACLY FABP7 HMGCR CST3 QPCT TFPI 1060P11.3 GLRX IMPA2 SQLE SCD INSIG1 FDPS LMO2 ZNF185 MAFB PRAME IDI1 DHCR7
RPS6KA1 TGM2 CDKN1C ME1 FADS1 PLAAT3

Decreased expression (14):
THY1, PBX3, HLA-DQB1, THBS1, SERPINF1, ASPN, PRG2, HLA-DQA1, CYP4B1, FGFR3, HSD17B2, CPA3, SPINK1, MECOM
